mental retardation DOID-1059 human GSE6575 sample 1044
Homo sapiens, Enrichr library Disease Perturbations from GEO

Study: GSE6575
Set type: genes differentially expressed in disease samples or models against controls
Resource: http://www.ncbi.nlm.nih.gov/geo/

Up-regulated or higher (434):
A2M-AS1, ABCA5, ABHD10, ACTL10, ADNP, AGL, AGPAT5, ALDH3A1, ALOX12, AMFR, ANKRD20A2P, ANKRD46, APTR, AQP10, ARHGAP12, ARL14EP, ARMC5, ATAD3C, ATG4C, ATP5MJ, ATP5MK, ATP7A, BBS10, BBS2, BET1,
BEX2, BIRC3, BMI1, BORCS7, BRME1, BTAF1, BTBD3, BTLA, C10orf143, C10orf88, C1orf198, C2CD5, C2orf69, C2orf76, C4BPA, CCDC167, CCDC25, CCDC50, CCDC9, CCL21, CCR9, CD1C, CD320, CD3D, CD52,
CD69, CD96, CDC37L1, CDC42SE2, CDCA4, CEMP1, CEND1, CENPK, CETN3, CGRRF1, CHI3L2, CHRNG, CHURC1, CKS2, CLC, CLDN5, CLEC2B, CLECL1, CLLU1, CLSTN3, CNN3, CNST, COMMD6, COMMD8, COQ10A,
COX14, COX16, COX6C, COX7A2, COX7B, COX7C, COXFA4, CRIP3, CRMP1, DBI, DCDC2B, DDX11L2, DFFB, DKFZP667F0711, DMAC1, DNLZ, DUOXA2, DUX1, DYNLT3, EED, EEF1B2, EEF1E1, EIF1AX, EMC2, ENPP4,
ERH, ERMN, ERO1B, ESAM, EXTL2, F13A1, FAM107B, FAM169A, FAM216A, FAM220A, FAM30A, FANCG, FASTKD1, FCER2, FEM1C, FIGNL1, FLJ16734, FOLR3, FZD3, GABPA, GAS5, GCHFR, GCSAM, GDPD2, GEMIN2,
GEMIN6, GIN1, GLI1, GLMN, GMFB, GMFG, GOLGA2P2Y, GOLGA6L5P, GP1BB, GPATCH3, GPD1L, GPR160, GPR171, GPR18, GPR183, GPX7, GRAMD1C, GSDME, GSTM1, GSTM2, GZMK, H4C11, H4C3, HACE1, HAUS1,
HINT1, HLA-DRB3, HLTF, HOOK1, HPGD, HSF4, HSF5, ICOS, IDNK, IFT38, IL7, IMMP1L, IMPA1, IQCC, ITGAE, ITGAV, ITGB3BP, ITK, ITM2A, JCHAIN, KBTBD8, KCNA3, KIAA1586, KLHL15, KLRB1,
KLRC3, KPNA5, LAGE3P1, LCORL, LEMD3, LGALS2, LINC00400, LINC02899, LOC100132352, LOC100133583, LOC100287005, LOC100287515, LOC100287628, LOC100505656, LOC100506676, LOC100506948, LOC100507039, LOC100507376, LOC100509558, LOC100510640, LOC283357, LOC286087, LOC399884, LOC728024, LOC730098,
LSM7, LY6G6E, LY96, LYSMD3, MAP3K10, MAP3K7CL, MAPK6, MCEE, MEF2C, METTL18, MGC40069, MIA, MIR155HG, MOB4, MRPL1, MRPL13, MRPL22, MRPL42, MRPS21, MRPS28, MRPS33, MS4A1, MTX2, MYOM2, NAF1,
NAPSB, NCR3, NDUFB3, NEU2, NIBAN2, NIF3L1, NIPSNAP3A, NME1, NOC3L, NOL11, NPPA, NPRL3, NRIP1, NRIP2, NSMCE2, OCIAD2, ORMDL1, OTUD6B-AS1, OVOS2P, PCDH12, PDCD10, PDIK1L, PFDN4, PFDN5, PHETA1,
PIBF1, PITX3, PLEKHN1, PLGLA, PLGLB1, PLGLB2, PLPP6, PNPLA4, POC5, POLI, POLR2K, POMZP3, POT1, PPIL3, PPIP5K2, PPP3CB, PRMT3, PRPF39, PRRX2, PRSS40A, PSMA2, PSMA6, PSMC6, PSPH, PTAR1,
PTMS, PTPRN, PYROXD1, RASGRP1, RBAKDN, RBBP8NL, RBIS, RBM12, RBX1, RC3H1, RCN2, RCOR2, RELL2, RFX7, RGPD8, RGS18, RHPN1, RLF, RLN2, RNASE3, RNF182, ROBO1, RPL17, RPL22L1, RPL23,
RPL26, RPL26L1, RPL31, RPL34, RPL35, RPL36A, RPS10, RPS17, RPS24, RPS26, RPS27L, RPS3A, RPS7, RSL24D1, RWDD3, S100A5, S100B, SACS, SAMTOR, SAXO4, SC5D, SCARNA15, SCARNA2, SCML1, SCOC,
SEPHS1, SHLD2, SHPRH, SIRAL2, SIRT1, SLC19A2, SLC25A32, SLC35A1, SLC38A5, SLC39A10, SLC9A6, SLIRP, SMARCAD1, SMG1P5, SMIM15, SMIM19, SMIM20, SNHG19, SNHG8, SNIP1, SNRPD2, SNRPG, SPINDOC, SPINK2, SRSF6,
SS18L1, SS18L2, STARD4, STK38L, SUB1, SUCO, SVIP, TAF9, TARP, TCAP, TCEAL1, TCF15, TCF4, THEMIS, THUMPD1, TMA7, TMCO1, TMEM126A, TMEM14A, TMEM14C, TMEM168, TMEM256, TMEM41B, TMEM87B, TNFRSF17,
TNFSF4, TOGARAM1, TOMM5, TOMM7, TRAF2, TRBV27, TRGC2, TRIM37, TRMT11, TRMT13, TRMT61B, TSPAN13, TUBB1, TXNDC16, TXNDC9, UBL5, UGCG, UPRT, UQCRB, UQCRQ, VPS36, WDR11, WDR43, WDR5B, YAE1,
ZBTB21, ZBTB41, ZDHHC2, ZEB1-AS1, ZFAND1, ZFAS1, ZFP3, ZMYM1, ZNF14, ZNF184, ZNF2, ZNF205, ZNF22, ZNF23, ZNF266, ZNF302, ZNF35, ZNF404, ZNF407-AS1, ZNF420, ZNF528, ZNF646, ZNF680, ZNF708, ZNF717,
ZNF768, ZNF84, ZNG1F, ZNHIT3, ZP3, ZSWIM9, ZUP1, ZXDA, ZZZ3

Down-regulated or lower (165):
ADM AGPAT4-IT1 AIM2 ALPL ANKRD22 ANP32A-IT1 APOBEC3A APOBEC3B ASCC2 ASPRV1 ATG16L2 BATF2 BCL6 BSG CA1 CCR1 CD274 CDA CDC42 CEP19 CFD CHI3L1 CLEC12A CLEC7A CMPK2
CMTM5 CXCL10 CYSTM1 DAPK1-IT1 DDX17 DEFA3 DHRS9 DNAJC17 DPM2 EPB42 EPSTI1 ERV3-2 FBXO6 FCGR1BP FCGR1CP FCGR3A FFAR2 FLJ12120 FOS FPR2 FRAT2 GBP1 GBP5 GLT1D1 GMPR
GPR146 GPR82 H2AC19 H2AC7 H2BC4 HBZ HCG11 HCG27 HERC5 HLX HSH2D HSPA6 HTATSF1P2 IDO1 IFI27 IFI44 IFI44L IFI6 IFIT1 IFIT2 IFIT3 IFITM3 IGHA1 IGSF6 IL1R2
IL1RN IRAG1 IRF7 ISG15 KANSL1 KCNJ2 KLF1 KRT1 KRT23 LAMP3 LILRA3 LINC00528 LINC00537 LINC01000 LOC100132741 LOC100287529 LOC100294341 LOC100506979 LOC100507110 LOC100509635 LOC100510649 LOC100510692 LOC254896 LOC284837 LOC643072
LY6E LYL1 MANSC1 MAP2K3 MGC12916 MME MMP9 MT1H MT2A MX1 NCF2 NFE2 NINJ1 NKX3-1 NTNG2 OAS1 OAS3 OASL OR2W3 OR52K3P ORM1 ORM2 PARP9 PDZK1IP1 PI3
PROK2 PRRG4 PRSS33 PSTPIP2 RARA RGS2 RNF19B RSAD2 RTP4 SCO2 SECTM1 SERPING1 SH2D3C SIGLEC1 SLC22A4 SLC27A3 SLC45A4 ST6GALNAC1 TAPT1-AS1 TLR1 TLR4 TMEM176A TMEM86B TMOD1 TNFAIP6
TNFRSF10C TNFSF10 TREM1 TRIM56 TSIX TSPAN2 UAP1L1 UBB UBBP2 UTS2 VWCE XAF1 XIST ZBP1 ZNF230
